CPC006 VCAP 24H-geldanamycin-10.0
Homo sapiens, Enrichr library LINCS L1000 Chem Pert

Set type: genes differentially expressed after treatment with a drug or compound
Resource: https://clue.io/

Up-regulated or higher (95):
- SOD2 (superoxide dismutase 2)
- HSPH1 (heat shock protein family H (Hsp110) member 1)
- ADAM17 (ADAM metallopeptidase domain 17)
- GYG2 (glycogenin 2)
- CCZ1 (CCZ1 vacuolar protein trafficking and biogenesis associated)
- MVB12B (multivesicular body subunit 12B)
- LMO4 (LIM domain only 4)
- ANGEL2 (angel homolog 2)
- NAXD (NAD(P)HX dehydratase)
- HBB (hemoglobin subunit beta)
- ARHGEF17 (Rho guanine nucleotide exchange factor 17)
- GOLGA1 (golgin A1)
- DCTN5 (dynactin subunit 5)
- EPCAM (epithelial cell adhesion molecule)
- MAP4K5 (mitogen-activated protein kinase kinase kinase kinase 5)
- PPP1R9A (protein phosphatase 1 regulatory subunit 9A)
- CD80 (CD80 molecule)
- CHRNA9 (cholinergic receptor nicotinic alpha 9 subunit)
- P2RY2 (purinergic receptor P2Y2)
- CAD (carbamoyl-phosphate synthetase 2, aspartate transcarbamylase, and dihydroorotase)
- FERMT2 (FERM domain containing kindlin 2)
- LOXL1 (lysyl oxidase like 1)
- AK2 (adenylate kinase 2)
- CD8B (CD8 subunit beta)
- TBC1D1 (TBC1 domain family member 1)
- GRM4 (glutamate metabotropic receptor 4)
- APPBP2 (amyloid beta precursor protein binding protein 2)
- EDN1 (endothelin 1)
- AMOT (angiomotin)
- MSX1 (msh homeobox 1)
- ALDH1A2 (aldehyde dehydrogenase 1 family member A2)
- COCH (cochlin)
- TPI1 (triosephosphate isomerase 1)
- APIP (APAF1 interacting protein)
- CNOT4 (CCR4-NOT transcription complex subunit 4)
- PPARG (peroxisome proliferator activated receptor gamma)
- AHR (aryl hydrocarbon receptor)
- GRM1 (glutamate metabotropic receptor 1)
- CLN5 (CLN5 lysosomal BMP synthase)
- TAX1BP1 (Tax1 binding protein 1)
- CKLF (chemokine like factor)
- CAPRIN1 (cell cycle associated protein 1)
- PHGDH (phosphoglycerate dehydrogenase)
- EPM2A (EPM2A glucan phosphatase, laforin)
- ULK2 (unc-51 like autophagy activating kinase 2)
- FBXO24 (F-box protein 24)
- IQGAP1 (IQ motif containing GTPase activating protein 1)
- BLOC1S1 (biogenesis of lysosomal organelles complex 1 subunit 1)
- BNC2 (basonuclin zinc finger protein 2)
- KLHL21 (kelch like family member 21)
- BET1 (Bet1 golgi vesicular membrane trafficking protein)
- HSF4 (heat shock transcription factor 4)
- SPACA9 (sperm acrosome associated 9)
- EYA2 (EYA transcriptional coactivator and phosphatase 2)
- TRIM13 (tripartite motif containing 13)
- PPP1R7 (protein phosphatase 1 regulatory subunit 7)
- CETN1 (centrin 1)
- ZNF586 (zinc finger protein 586)
- TP53 (tumor protein p53)
- CLOCK (clock circadian regulator)
- QKI (QKI, KH domain containing RNA binding)
- CARD8 (caspase recruitment domain family member 8)
- AASS (aminoadipate-semialdehyde synthase)
- ETV2 (ETS variant transcription factor 2)
- DPT (dermatopontin)
- FDFT1 (farnesyl-diphosphate farnesyltransferase 1)
- DUSP7 (dual specificity phosphatase 7)
- MELK (maternal embryonic leucine zipper kinase)
- DICER1 (dicer 1, ribonuclease III)
- JPT2 (Jupiter microtubule associated homolog 2)
- CYP1A2 (cytochrome P450 family 1 subfamily A member 2)
- FMO5 (flavin containing dimethylaniline monoxygenase 5)
- PAGR1 (PAXIP1 associated glutamate rich protein 1)
- CCKBR (cholecystokinin B receptor)
- TCEA2 (transcription elongation factor A2)
- COMMD4 (COMM domain containing 4)
- PKP3 (plakophilin 3)
- HAX1 (HCLS1 associated protein X-1)
- GREM1 (gremlin 1, DAN family BMP antagonist)
- RBCK1 (RANBP2-type and C3HC4-type zinc finger containing 1)
- ACTB (actin beta)
- COQ8A (coenzyme Q8A)
- ABCC6 (ATP binding cassette subfamily C member 6)
- CPSF7 (cleavage and polyadenylation specific factor 7)
- DCAF11 (DDB1 and CUL4 associated factor 11)
- IGHM (immunoglobulin heavy constant mu)
- TOP2A (DNA topoisomerase II alpha)
- PNOC (prepronociceptin)
- DDX4 (DEAD-box helicase 4)
- DENR (density regulated re-initiation and release factor)
- CRYZ (crystallin zeta)
- ABCA1 (ATP binding cassette subfamily A member 1)
- RASL10A (RAS like family 10 member A)
- CYB561 (cytochrome b561)
- P2RY14 (purinergic receptor P2Y14)

Down-regulated or lower (126):
- AGK (acylglycerol kinase)
- IGFBP1 (insulin like growth factor binding protein 1)
- ZYX (zyxin)
- PCLAF (PCNA clamp associated factor)
- FLNB (filamin B)
- HLA-DRA (major histocompatibility complex, class II, DR alpha)
- EIF1 (eukaryotic translation initiation factor 1)
- PRKACA (protein kinase cAMP-activated catalytic subunit alpha)
- ATRN (attractin)
- DOK1 (docking protein 1)
- GART (phosphoribosylglycinamide formyltransferase, phosphoribosylglycinamide synthetase, phosphoribosylaminoimidazole synthetase)
- ARF1 (ARF GTPase 1)
- APOA1 (apolipoprotein A1)
- SMNDC1 (survival motor neuron domain containing 1)
- CAPN2 (calpain 2)
- ATXN1 (ataxin 1)
- ATP6V1D (ATPase H+ transporting V1 subunit D)
- DOCK9 (dedicator of cytokinesis 9)
- IGFBP2 (insulin like growth factor binding protein 2)
- ABCA6 (ATP binding cassette subfamily A member 6)
- MFNG (MFNG O-fucosylpeptide 3-beta-N-acetylglucosaminyltransferase)
- TRAM2 (translocation associated membrane protein 2)
- CASP3 (caspase 3)
- DLG1 (discs large MAGUK scaffold protein 1)
- LPGAT1 (lysophosphatidylglycerol acyltransferase 1)
- CNOT4 (CCR4-NOT transcription complex subunit 4)
- ANKEF1 (ankyrin repeat and EF-hand domain containing 1)
- EIF5B (eukaryotic translation initiation factor 5B)
- HMGCR (3-hydroxy-3-methylglutaryl-CoA reductase)
- CACNA1I (calcium voltage-gated channel subunit alpha1 I)
- SKIC2 (SKI2 subunit of superkiller complex)
- ZNF839 (zinc finger protein 839)
- CPEB1 (cytoplasmic polyadenylation element binding protein 1)
- FOLH1 (folate hydrolase 1)
- ARAP3 (ArfGAP with RhoGAP domain, ankyrin repeat and PH domain 3)
- CTTN (cortactin)
- C7 (complement C7)
- SHLD2 (shieldin complex subunit 2)
- ZP2 (zona pellucida glycoprotein 2)
- CMA1 (chymase 1)
- CADM3 (cell adhesion molecule 3)
- H2AC4 (H2A clustered histone 4)
- CYB561D2 (cytochrome b561 family member D2)
- ME2 (malic enzyme 2)
- THAP11 (THAP domain containing 11)
- DICER1 (dicer 1, ribonuclease III)
- SKP1 (S-phase kinase associated protein 1)
- ATP2B2 (ATPase plasma membrane Ca2+ transporting 2)
- MRPL19 (mitochondrial ribosomal protein L19)
- DRD3 (dopamine receptor D3)
- COASY (Coenzyme A synthase)
- SMC4 (structural maintenance of chromosomes 4)
- ZSCAN12 (zinc finger and SCAN domain containing 12)
- FCGR2C (Fc gamma receptor IIc (gene/pseudogene))
- PVR (PVR cell adhesion molecule)
- AMN (amnion associated transmembrane protein)
- SESN1 (sestrin 1)
- FGF2 (fibroblast growth factor 2)
- CHMP6 (charged multivesicular body protein 6)
- GM2A (ganglioside GM2 activator)
- GNA11 (G protein subunit alpha 11)
- GRIA3 (glutamate ionotropic receptor AMPA type subunit 3)
- RIDA (reactive intermediate imine deaminase A)
- FBP2 (fructose-bisphosphatase 2)
- TOX4 (TOX high mobility group box family member 4)
- CADM4 (cell adhesion molecule 4)
- PTK2 (protein tyrosine kinase 2)
- GTF2E2 (general transcription factor IIE subunit 2)
- SLC45A2 (solute carrier family 45 member 2)
- NRAS (NRAS proto-oncogene, GTPase)
- CCPG1 (cell cycle progression 1)
- ATG2B (autophagy related 2B)
- DKC1 (dyskerin pseudouridine synthase 1)
- NRG1 (neuregulin 1)
- ZMIZ1 (zinc finger MIZ-type containing 1)
- RFX5 (regulatory factor X5)
- GPX1 (glutathione peroxidase 1)
- AGTR2 (angiotensin II receptor type 2)
- FTCD (formimidoyltransferase cyclodeaminase)
- EXTL1 (exostosin like glycosyltransferase 1)
- ZMYM2 (zinc finger MYM-type containing 2)
- CETN3 (centrin 3)
- ZPBP (zona pellucida binding protein)
- DNAJC4 (DnaJ heat shock protein family (Hsp40) member C4)
- GABBR1 (gamma-aminobutyric acid type B receptor subunit 1)
- ASTN1 (astrotactin 1)
- RAB3A (RAB3A, member RAS oncogene family)
- DPP6 (dipeptidyl peptidase like 6)
- CPLANE1 (ciliogenesis and planar polarity effector complex subunit 1)
- ATP6V0C (ATPase H+ transporting V0 subunit c)
- BBX (BBX high mobility group box domain containing)
- ARL1 (ARF like GTPase 1)
- MACF1 (microtubule actin crosslinking factor 1)
- ZNF10 (zinc finger protein 10)
- H2AC6 (H2A clustered histone 6)
- GABRA4 (gamma-aminobutyric acid type A receptor subunit alpha4)
- CASP1 (caspase 1)
- CCL5 (C-C motif chemokine ligand 5)
- ACOT9 (acyl-CoA thioesterase 9)
- PSMG1 (proteasome assembly chaperone 1)
- ACTB (actin beta)
- ZNF84 (zinc finger protein 84)
- GUCY1A2 (guanylate cyclase 1 soluble subunit alpha 2)
- ITGB5 (integrin subunit beta 5)
- BRD3OS (BRD3 opposite strand)
- ATP2C1 (ATPase secretory pathway Ca2+ transporting 1)
- IL1B (interleukin 1 beta)
- CABIN1 (calcineurin binding protein 1)
- ARMC9 (armadillo repeat containing 9)
- TIPRL (TOR signaling pathway regulator)
- BDH2 (3-hydroxybutyrate dehydrogenase 2)
- BTN2A2 (butyrophilin subfamily 2 member A2)
- GABRQ (gamma-aminobutyric acid type A receptor subunit theta)
- PAK4 (p21 (RAC1) activated kinase 4)
- AGFG1 (ArfGAP with FG repeats 1)
- ADGRE3 (adhesion G protein-coupled receptor E3)
- GABRG2 (gamma-aminobutyric acid type A receptor subunit gamma2)
- ARSJ (arylsulfatase family member J)
- ABHD2 (abhydrolase domain containing 2, acylglycerol lipase)
- MBNL2 (muscleblind like splicing regulator 2)
- NOLC1 (nucleolar and coiled-body phosphoprotein 1)
- AGTR1 (angiotensin II receptor type 1)
- AKR1C1 (aldo-keto reductase family 1 member C1)
- TRIB1 (tribbles pseudokinase 1)
- GABRA6 (gamma-aminobutyric acid type A receptor subunit alpha6)
- CFLAR (CASP8 and FADD like apoptosis regulator)
